Perindopril (erbumine)_NCI-H23
Homo sapiens, Harmonizome dataset Tahoe Therapeutics Tahoe 100M Perturbation Atlas

Perindopril (erbumine) perturbation in NCI-H23 cell line (Tahoe Therapeutics)

Set type: drug perturbation
Association: gene-drug perturbation associations by differential expression of gene following drug perturbation
Measurement: gene expression by RNA-seq

Increased expression (100):
AKAP12, GRAMD1B, THSD4, TXNRD1, RAD51B, IMMP2L, ITPR2, PDE4D, YBX3, EXOC4, ERRFI1, TRIO, ERC1, RIMS2, EIF4G3, DOCK5, PDE10A, IGF1R, PTK2, MTHFD1L, TANC2, ZBTB20, HERC4, ZFAND3, OSMR,
SYNE2, AGAP1, EML4, AFF3, CSGALNACT1, MCL1, SMURF2, USP34, SMAD3, ANO6, HMGA2, KPNA4, RABGAP1L, ATP11A, ASAP1, SFPQ, PITPNC1, HIVEP2, SMYD3, SIPA1L1, ITGB1, GPHN, ELL2, BIRC2, SEMA3C,
AKT3, CDK17, DST, RERE, EGFR, PHLDB2, DNAH14, SRGAP1, KCNQ5, MDGA2, NABP1, NF1, SPIDR, ITGA2, ARID1B, VPS13B, TAS2R14, FMNL2, BICD1, NHS, TBC1D5, PRKDC, EXT1, MACF1, EXOC6B,
SUPT3H, SLC2A3, ATXN1, IGF2BP3, TM4SF1, THADA, WDR70, EHBP1, BASP1, WWOX, TTC28, CCDC91, RNF213, R3HDM2, ASH1L, PTPRN2, PRH1, FER, FAF1, BMAL2, TFPI2, CMIP, RICTOR, DENND5B, ETV6

Decreased expression (100):
- GAPDH (glyceraldehyde-3-phosphate dehydrogenase)
- HSP90B1 (heat shock protein 90 beta family member 1)
- VIM (vimentin)
- PABPC1 (poly(A) binding protein cytoplasmic 1)
- TMSB10 (thymosin beta 10)
- TPI1 (triosephosphate isomerase 1)
- HSPA5 (heat shock protein family A (Hsp70) member 5)
- RPS8 (ribosomal protein S8)
- RPL23 (ribosomal protein L23)
- PFN1 (profilin 1)
- PTMA (prothymosin alpha)
- RPL37 (ribosomal protein L37)
- HSP90AB1 (heat shock protein 90 alpha family class B member 1)
- RPLP1 (ribosomal protein lateral stalk subunit P1)
- RPL12 (ribosomal protein L12)
- RPLP0 (ribosomal protein lateral stalk subunit P0)
- RPS27 (ribosomal protein S27)
- RPS21 (ribosomal protein S21)
- TOP2A (DNA topoisomerase II alpha)
- YBX1 (Y-box binding protein 1)
- RPL35A (ribosomal protein L35a)
- GOLGA4 (golgin A4)
- RPS6 (ribosomal protein S6)
- RPL37A (ribosomal protein L37a)
- RPL26 (ribosomal protein L26)
- P4HB (prolyl 4-hydroxylase subunit beta)
- RPS19 (ribosomal protein S19)
- RPL8 (ribosomal protein L8)
- EEF2 (eukaryotic translation elongation factor 2)
- POLR2A (RNA polymerase II subunit A)
- WDR45B (WD repeat domain 45B)
- HMGA1 (high mobility group AT-hook 1)
- EIF4A1 (eukaryotic translation initiation factor 4A1)
- RPS12 (ribosomal protein S12)
- EIF1 (eukaryotic translation initiation factor 1)
- RPLP2 (ribosomal protein lateral stalk subunit P2)
- PDIA6 (protein disulfide isomerase family A member 6)
- RPL19 (ribosomal protein L19)
- EGR1 (early growth response 1)
- KMT2E (lysine methyltransferase 2E (inactive))
- RPL35 (ribosomal protein L35)
- PPDPF (pancreatic progenitor cell differentiation and proliferation factor)
- CAMTA1 (calmodulin binding transcription activator 1)
- FTL (ferritin light chain)
- PSMA7 (proteasome 20S subunit alpha 7)
- CAPZA1 (capping actin protein of muscle Z-line subunit alpha 1)
- NUCKS1 (nuclear casein kinase and cyclin dependent kinase substrate 1)
- SEPTIN7 (septin 7)
- RPL32 (ribosomal protein L32)
- UBE2H (ubiquitin conjugating enzyme E2 H)
- RPS10 (ribosomal protein S10)
- RPS29 (ribosomal protein S29)
- RACK1 (receptor for activated C kinase 1)
- RPL36 (ribosomal protein L36)
- PCBP2 (poly(rC) binding protein 2)
- TFG (trafficking from ER to golgi regulator)
- RPL28 (ribosomal protein L28)
- PDIA3 (protein disulfide isomerase family A member 3)
- COPA (coat protein complex I subunit alpha)
- SRP54 (signal recognition particle 54)
- ATP5F1E (ATP synthase F1 subunit epsilon)
- S100A10 (S100 calcium binding protein A10)
- RPL11 (ribosomal protein L11)
- POTEF (POTE ankyrin domain family member F)
- RPS14 (ribosomal protein S14)
- TAX1BP1 (Tax1 binding protein 1)
- RPS25 (ribosomal protein S25)
- EEF1G (eukaryotic translation elongation factor 1 gamma)
- RPS17 (ribosomal protein S17)
- RPL13A (ribosomal protein L13a)
- LOC112694756 (uncharaterized LOC112694756)
- MIS18BP1 (MIS18 binding protein 1)
- TAF1D (TATA-box binding protein associated factor, RNA polymerase I subunit D)
- RPS4X (ribosomal protein S4 X-linked)
- MT2A (metallothionein 2A)
- ACBD3 (acyl-CoA binding domain containing 3)
- RPS15 (ribosomal protein S15)
- RPL18 (ribosomal protein L18)
- RPL36A (ribosomal protein L36a)
- GARS1 (glycyl-tRNA synthetase 1)
- HSPD1 (heat shock protein family D (Hsp60) member 1)
- TUBA1B (tubulin alpha 1b)
- ENO1 (enolase 1)
- TAGLN2 (transgelin 2)
- MT1X (metallothionein 1X)
- RAB1A (RAB1A, member RAS oncogene family)
- MAP1LC3B (microtubule associated protein 1 light chain 3 beta)
- PPIG (peptidylprolyl isomerase G)
- HSP90AA1 (heat shock protein 90 alpha family class A member 1)
- ARF4 (ARF GTPase 4)
- RPL9 (ribosomal protein L9)
- TPM2 (tropomyosin 2)
- RPL34 (ribosomal protein L34)
- PER1 (period circadian regulator 1)
- LDHB (lactate dehydrogenase B)
- ZC3H15 (zinc finger CCCH-type containing 15)
- OAZ1 (ornithine decarboxylase antizyme 1)
- VDAC1 (voltage dependent anion channel 1)
- TMEM165 (transmembrane protein 165)
- TBC1D23 (TBC1 domain family member 23)
